Organism: Homo sapiens
Source: Enrichr library RNAseq Automatic GEO Signatures Human
Set type: genes differentially expressed between conditions of a GEO RNA-seq study

Up-regulated or higher (250):
LIF, SUSD6, GOLGB1, MXD4, APOBEC3C, DNAH11, HMCN2, CYP4F2, JUN, PLK2, MFGE8, TSPYL2, ANKRD33B, TGFBRAP1, COQ8A, CLSTN2, TM7SF3, LRFN2, HERC5, PLK3, H2AC25, ADCY6, PRKX, SRSF8, COL9A2,
TNFSF9, PLTP, LRPAP1, TP53I3, IER5, INPP5D, NADSYN1, REEP2, CYP4F3, INKA2, SRGAP3, VGF, LAMC1, PRPH, KDM6B, SCN3B, CBLB, STEAP3, SLC7A6, RUNDC3A, MIMS2, RAB3IP, TIGAR, VEGFA, GDNF,
KSR1, DUSP14, STAT3, ADCYAP1R1, CERS5, H3C15, TP53INP1, NOP53, AEN, KDM4E, ZNF195, CSF1, TMEM63B, EEF2, IQSEC3, KIAA1614, JAG1, ACBD6, MACF1, RGMA, ACTA2, FDXR, DLGAP2, ABTB2, HSPA4L,
DUSP4, PRKY, H3C14, H2BC21, DNAI3, DDIT4, MAP1LC3B, COBLL1, BBC3, AKNA, SEZ6, PRKAB2, AKAP6, CYRIA, NOPCHAP1, ERN1, CYFIP2, GBE1, ATOSA, FAT1, XPC, GPR50, LRATD1, VWCE, CDKN1A,
LIMK2, CELF3, MARCHF8, AMZ2P1, TNFRSF10B, DUX4L50, ARAP1, SNX18P3, ANK1, RBFOX1, CACNA1B, PHKA2, ZNF561, FBXW7, MGRN1, RGS16, FOSL2, PHLDA3, RPS6KA1, CFAP251, ZNF337, ZBTB7B, P2RX4, TUBB6, DUXAP9,
AL589743.1, GRIP2, PCNX1, SLC4A11, ZBTB20, VIPR2, PSD3, PDLIM1, TSPAN11, ACER2, FRMD6, TRIM66, NCR3LG1, PGF, AGRN, ZNF79, GADD45A, REV3L, SEC31A, MDM2, PLCG2, NOS1AP, LRP1, PANK1, CPE,
TRIB3, MELTF, SESN2, PIDD1, NUPR1, PHYHIP, TMEM131, RTL5, PDE4C, ARC, CDH8, IMPDH1P4, BLCAP, EML6, MICALL1, PARM1, LRRTM2, POLH, BX004987.1, SESN1, CASK, SULT1C4, EFNB1, BAX, MRI1,
CCNK, CES2, PDZD2, MAFB, FRMD5, NTPCR, RNF19B, ACAD11, ST6GAL1, RAP1GAP2, PTPRM, TRIAP1, VAV2, MINK1, BTG2, HIP1R, PCNX2, TMT1A, EPHA2, PHLDB3, USP20, NECTIN4, DYRK1B, STC2, GADD45G,
PKIA, LINGO1, RP11-611O2.3, C1orf226, MPP2, KCNH8, TRIM67, RAP2B, CSNK1G1, FBXO22, CNTN2, CRTC3, PODXL, CCDC33, CPSF4, ITPKC, DDR1, EDA2R, PLXNB1, OSBPL3, IER3, PLCL2, ZMAT3, H2BC18, PLXNB2,
ANKRA2, NCOA3, GPC1, ATF5, S100A11, TRAF4, ATF3, PLCD3, RETSAT, KRT16, PGPEP1, SORCS2, TRIM35, ASCC3, FOS, CAPN1, SNX32, SCG2, TOB1, P4HTM, DNHD1, HHAT, RRM2B, PPM1D, DDB2

Down-regulated or lower (250):
LBR, KIF23, ASF1B, MEIS1, MTHFD1, HJURP, PHF19, CCNB2, DDX11, TPGS2, HNRNPA2B1, CNOT9, CDCA8, FBXO5, H2AZ1, MCM10, MKI67, DHX9, ESPL1, STIL, RBBP8, AURKB, TPM1, COL4A2, ARL6IP1,
RRM2, DTL, EXO1, HNRNPD, NCAPG2, NASP, DNAJC9, TOPBP1, FANCG, CDC20, PTP4A2, TICRR, SKA2, KIF11, LMNB2, HNRNPM, SRSF2, SEPHS1, MIS18A, TROAP, NUSAP1, UBE2E3, CALM1, LMNB1, RANBP1,
BLM, GINS3, KIFC1, CIT, TUBA1B, KIF22, CENPO, MMD, CCT5, GINS2, GTSE1, DARS2, CHAF1B, WDHD1, NUP205, PAQR4, ORC1, CDC6, TMPO, PRKD3, KIF18B, CDCA7, GINS1, MCM7, WEE1,
BRCA1, CKAP5, CDK2AP1, UBE2S, SAE1, HSP90B1, MCM4, DIAPH3, GLO1, MCM3, MELK, HMGB1, CHN1, FUS, ARHGAP19, CKAP2L, CEP55, FOXM1, RNF157, TPM4, E2F2, GJC1, RAI14, SSRP1, SKA3,
NCAPG, TK1, UNG, TRIP13, DEPDC1B, TUBB4B, HMGN2, CDC45, RRM1, POLD1, ANP32E, SMC4, ATAD2, PLK4, FANCA, RAD51, MSH2, POLA2, C4orf46, CHAF1A, SPC25, PIMREG, PEG10, DUT, FANCD2,
PFN2, UBE2C, RFC5, PRPS1, RTN3, CHEK2, SPART, SMC3, BUB1B, PARP1, YWHAQ, UHRF1, FEN1, FANCI, PLS3, DNMT1, INCENP, RACGAP1, TPX2, MCM2, MYBL2, DSCC1, NSD2, PSIP1, PLK1,
FBLN1, WDR62, CCNB1, GLUD1, MSH6, ANLN, MCM6, DHFR, KIF2C, DPYSL2, ARHGAP11A, KDM2B, NET1, TUBB, BIRC5, UBR7, ISOC1, CDK2, MCM5, ANP32A, AURKA, H2AZ2, HDGF, CDC25A, PSMD1,
CENPF, RPA1, TUBA1C, HMGB2, PDIA6, SPC24, CDCA5, KCTD3, CDC25B, KPNA2, DPYSL5, SMC1A, CCNA2, NUF2, KIF20A, PASK, CCNF, CTNNAL1, HNRNPR, CDKN3, WLS, ANP32B, DEK, CTSC, TIMP2,
PKMYT1, MAD2L1, SPAG5, GOLM1, PHOX2B, DNA2, PBK, RFC1, STIP1, YEATS4, HMGB3, CBX2, FKBP5, HSP90AA1, TOP2A, NCAPH, PAICS, CKAP2, SHCBP1, CLSPN, ECT2, RBBP7, E2F1, DLGAP5, NCAPD3,
NUP107, CACYBP, CENPA, BUB1, POLA1, MEIS2, RAD21, TACC3, CBX1, SDC2, CHEK1, NCAPD2, TIMELESS, SET, RAD54L, SVIP, PRC1, PRR11, ORC6, PTTG1, STMN1, BASP1, UBE2T, UGP2, KIF4A

Gene list: Tools Exhibit Substandard Performance GSE104756 1
Study: GSE104756
